# SQLE

Organism: Homo sapiens
Source: CM4AI KOLF21J CRISPRi Gene Perturbation Atlas, Harmonizome

Up-regulated genes (313):
ABHD15 ACE ACKR4 ACOT9 ACSL1 ACTA2 ACTR3C ADAM22 ADGRA2 ADGRD1 ADPRHL1 ADRA1A AGO3 AK8 AKAP3 AKAP5 ALG1L2 ALOX15 ALOXE3 ANO7 APLN APOL6 AQP5 ARAP1 ARL4C
ARMC5 ARSA ASPG ASTL ATG101 ATG9B AVP BAG4 BCL9L BDKRB2 BEST2 BICDL1 BTBD18 C11orf52 C3orf62 C3orf80 C7orf78 C9 CA13 CA7 CABIN1 CAMK2B CARMIL3 CATSPERD CAV2
CBLN3 CCDC110 CCL28 CD24 CDH26 CDHR2 CDK12 CDK5R2 CDK5RAP1 CFAP97D2 CFD CGREF1 CHADL CILP2 CIMIP4 CISD1 CLEC6A CLIC6 CMPK2 CSPG5 CYB561D2 CYP2F1 CYP2J2 CYP3A43 D2HGDH
DBH DCAF12L2 DCST1 DENND2D DEPDC7 DHX30 DNAH6 DNAJB7 DPF2 DSCAM DSG2 DUSP11 DYNLRB1 DYRK1B EFCAB5 EFR3B EHBP1 EIF3CL EIPR1 ELFN2 ERAP2 ERVW-1 FAM161A FAM167B FAM9C
FBP2 FCER1G FCN3 FGGY FMO1 FMO3 FMR1NB FREM3 FRRS1 FSD1L GALNT9 GAS7 GDPD4 GFY GH2 GJA4 GLA GLYCTK GNRH1 GPKOW GPR34 GPR62 GREB1L GSG1 GTF2H2
H2AC4 H2BC13 H2BC17 HCK HELZ2 HES4 HIGD1C HORMAD2 HSPA12B HTR1A IDE IFNAR2 IGHMBP2 IKZF3 IL22RA1 IL23A INPP4B INSYN1 IP6K3 IPO7 IRF7 IRX3 ITPA JAML KCNAB1
KCNJ10 KLF1 LANCL3 LDHD LHX6 LIPT1 LMOD1 LRRTM2 LYG1 MAFF MAGIX MAN2A2 MAP3K15 MC1R MEOX1 MEX3D MFF MGAM MLH3 MRC1 MYBPHL MYO3B MZB1 NCCRP1 NECTIN2
NEIL1 NINJ2 NLRP1 NLRP6 NOMO2 NOS3 NOTCH2NLR NPIPB11 NPIPB2 NRG2 NRIP2 NSG1 NTF4 NXPH4 OLFM3 OPA3 OPTC OTUB2 PAF1 PATL2 PBXIP1 PCDHA1 PDZD7 PELI3 PER2
PFN4 PHOSPHO1 PHYHD1 PIGZ PIH1D2 PIRT PLA2G12B PLAC1 PLXNB2 PNPLA1 POLD3 POLR2J2 PON1 PRB2 PRIMA1 PRKCD PROKR2 PROX1 PRPH2 PRRX1 PRSS36 PSMC4 PTDSS2 PTH2 PTPN12
PTPN23 RAB9B RAPGEF3 RASL10A RASL12 REELD1 RGPD6 RGPD8 RNF144A ROM1 RP1L1 RPL18 RPL31 RPN1 RRH RSPO2 SCARB2 SCN1A SCRT2 SCUBE2 SEPTIN8 SERPINA10 SGPP2 SHD SHE
SLC16A11 SLC1A4 SLC23A1 SLC5A5 SLC6A13 SLC7A10 SLCO1C1 SLCO2B1 SLIT1 SMPD3 SOX10 SOX30 SPAG6 SPAG8 SPDYE12 SPX SRL SSC5D SSX2IP STBD1 TAPBPL TBC1D24 TCEANC TEDC1 TEKT3
TGFBI TLR3 TMED8 TMEM272 TMEM87B TMPRSS3 TMPRSS7 TNFRSF11B TNFRSF8 TOE1 TP53INP2 TRABD2A TRIM7 TRMT61B TRPM6 TTBK1 UGP2 UPP2 VAMP5 VEZT VIT VSX2 WBP1L WFDC10A WNT9A
XIRP2 ZBBX ZBTB7B ZFYVE16 ZIC4 ZKSCAN1 ZNF177 ZNF225 ZNF446 ZNF600 ZNF711 ZNF98 ZYG11A
